Set: Pindolol
Species: Homo sapiens
Database: Enrichr library LINCS L1000 Chem Pert Consensus Sigs
Set type: genes differentially expressed after treatment with a drug or compound
Resource: https://maayanlab.cloud/sigcom-lincs/#/Download

Up-regulated or higher (248):
DAP, CTBP2, GSTT1, CCL8, TMPRSS3, BAG2, FGL2, LYN, SHTN1, NFATC3, MCOLN1, PTER, DRAM1, SPTSSA, HSPA4L, PAXIP1, MXRA5, MAFB, GK, EIF1AX, SUPV3L1, APOD, PITX1, BCAR3, INHBB,
NR2F2, PMM2, CDS1, OSR2, FABP5, IGF2BP3, CXCL14, TGFBR3, CCR1, CLIC2, FBXO28, SIX1, NVL, CGA, TTC27, MAPK1, HOXB6, L1CAM, AIDA, SRM, EXPH5, PLEK, KIF14, RXRA, RUNX1,
SLC39A8, CILP, SLIT2, NBPF10, ZHX2, TOX3, FASTKD3, LIMA1, CPVL, FABP4, RRS1, MSMB, XPO7, MFAP5, SLC38A1, MME, CTSK, NDUFS6, EGF, PSMB2, ARNT2, SGMS1, UCHL5, ESR1, CAPZB,
LAP3, NME1, MRPL20, CBX1, CRLF1, SDC2, CXCL11, HOXB2, RBPJ, LPCAT1, GATM, LUM, ATAD2, SCGB2A2, CDC27, CYB5A, MTUS1, CTSC, CHST15, CREB1, DNAJA1, FEN1, FRZB, ESRP2, TUBB2A,
SNX10, POLE2, AKR1C2, DENND1B, FAM120A, KRT23, ICE1, PDZK1, DEGS1, PEG10, NEFH, KHDRBS3, GAS1, ITGAE, GPER1, ITIH5, PMP22, NFE2L3, NAT1, CCN5, NCF2, ENSA, NKX2-1, CLGN, ADAMTS5,
BRIX1, EPB41L3, PBX3, PSMC3, TFRC, CALCA, CDKN2A, CDC42, CALML5, LIMCH1, PTGES, DOCK4, DNAJA3, MKNK1, PTGER3, PLAT, RTN2, HSPA8, HOXC10, LEPROT, APBB2, VAV3, RAPGEF5, PDGFRL, DYRK3,
FCGR3B, ANOS1, CXCL10, ENO1, SUV39H1, PBK, CIAO3, GPR37, ARHGDIB, NINJ2, SERPINF1, SLC39A6, SIX2, CA2, PANX1, VAMP8, EFEMP1, PTP4A2, FZD2, TMC5, CAPN2, SMCO4, TENT4A, FBLN1, PLEKHM1,
NOL11, FKBP4, MMP2, ZCCHC24, KIAA0232, TUBB4B, CCDC86, MREG, NFATC4, NSF, AKR1C1, LPL, IL17RB, HMGN5, TIMP3, ERBB3, ARG2, GBP1, RAD23B, ANP32A, ODC1, TNFAIP6, IFRD2, FGFR2, NNT,
KPNA2, CCNB2, ITPR1, MAN1A2, COL15A1, MAP7, CCT5, ACKR3, MAT2A, PIEZO2, PRDX2, NUP85, CST6, TACC2, S100A4, HSD11B1, PLA2G7, DCLK1, RCAN2, SLC43A3, GREM1, HOXC6, RHOA, STIP1, TPD52,
TBC1D9, GPRC5A, DPP4, HNRNPM, TUBD1, CCL5, CXCL9, RAB5C, KRT7, STS, SRSF1, ADIPOR2, USP15, AGPAT5, GCLM, GULP1, PUDP, MRTO4, SLC31A2, DCN, FADS2, NUAK1, IMPA2

Down-regulated or lower (246):
ADD3, ADM, AGT, AKAP7, AKR1B10, ALDH2, ANXA1, ANXA4, AOC1, AP3M2, APOBEC3G, ARHGAP26, ARID4B, ASNS, ATF3, ATP10B, ATP2A2, ATP5MC2, BAMBI, BEX4, BIN1, CASP10, CCNG1, CD200, CDC42EP3,
CDH17, CDH2, CDKN1A, CEACAM6, CES1, CFB, CHAC1, CIRBP, CKMT2, CLCN3, CLEC11A, COQ8A, COX5B, CP, CRIP1, CTNNB1, CXCL3, CXCL5, CXCL8, DDIT3, DDIT4, DEPTOR, DGAT1, DHRS9, DIPK1A,
DKK3, DLX5, DOK5, DUOX2, DUSP2, DYNC1I1, ECM1, EFEMP2, EFHC2, EIF3F, EIF4A2, EIF5A, ELK3, EMP1, ENTPD6, ERAP2, ETHE1, F2RL1, FAM171A1, FAR2, FCGBP, FCGRT, FGB, FGFR4, FGG,
FKBP11, FOLR1, FOS, FOSL2, FXYD5, GALC, GALNT1, GALNT12, GJA1, GLS, GNAI1, GNG11, GPA33, GRN, GSTP1, GTPBP1, GYPC, HACD1, HEPH, HERC6, HERPUD1, HIVEP2, HLA-A, HLA-B, HMOX1,
HP, HPGD, HSPB7, ID4, IER5, IFI6, IFITM1, IFT27, IL2RG, IRF7, ITGA5, ITGB3, ITM2A, ITM2C, JMJD6, KDM3A, KDM5A, KDSR, KLF10, KLF2, KLHL24, KRT20, KRT5, LCN2, LEF1,
LEFTY1, LETMD1, LGALS3, LGALS4, LTBP3, LXN, LY75, MAFF, MAMLD1, MAP1LC3B, MAPKAPK5, MEF2C, MICAL2, MMP7, MOAP1, MSRB2, MT1F, MT1G, MT1X, MUC1, MUC5AC, MXRA7, NFAT5, NME4, NOP53,
NPC2, NPDC1, NPTXR, NRCAM, NRN1, NT5E, OAS2, PADI2, PAN2, PBXIP1, PCK2, PDE4DIP, PDGFC, PDZK1IP1, PELI2, PFKFB3, PGAP3, PGGHG, PHACTR1, PLAUR, PLCB1, PLSCR1, PLTP, PMM1, PNMA2,
POLD4, POLR2I, PPP1R16B, PRKCQ, PSIP1, PSMB8, PTP4A3, PTX3, PYGB, QPCT, R3HDM2, RABGAP1L, RAMP1, RARRES1, RCN1, RGS4, RIPOR2, RNF125, RPL36, RRAGD, RRAS, SAT1, SCD5, SEL1L3, SERPINB2,
SH3YL1, SIRT3, SLC2A10, SLC39A4, SLC67A1, SLC7A1, SLPI, SMAGP, SMARCD3, SMOX, SNCA, SOX17, SPARC, SPATA20, SPINK2, SRPX, TARBP1, TBX2, TBXA2R, TFF1, TFPI2, TGIF1, TLE4, TM4SF20, TMEM231,
TMEM47, TNFAIP3, TNFSF13, TNNC1, TNNT1, TOX, TPM2, TRAPPC6A, TRIP6, TSPAN5, TSPAN7, TSPO, TTC19, UBQLN2, VCAN, VEGFC, WIF1, YPEL5, ZMYM2, ZNF217, ZSCAN18
